Organism: Homo sapiens
Source: Enrichr library LINCS L1000 Chem Pert Consensus Sigs
Set type: genes differentially expressed after treatment with a drug or compound
Resource: https://maayanlab.cloud/sigcom-lincs/#/Download

Up-regulated or higher (242):
SPARC, HEY1, ZHX2, FUCA1, KRT6A, GDF15, MYBPC1, CTSB, LYZ, GMDS, ELK3, SERPINB2, ARHGAP29, GAS7, RPL36, NME4, RAB13, SPHK1, BNIP3L, PAN2, SLC33A1, GPX1, MSX1, SPRR1B, DNTT,
LXN, CHIT1, ACAT2, SLC30A1, SFN, SCGB2A2, FADS1, MAP4K4, MS4A3, LAMC2, ARL1, FKBP14, GSTT1, FN1, FST, RDH11, CCDC86, TRIM29, SLC7A11, LEF1, LSM5, TFF2, WDTC1, REXO2, MT1G,
GPX3, MAGEH1, NXT2, KRT5, HIVEP2, SQLE, VEGFC, MT1HL1, TP63, TIMM9, DSC3, MT1E, KLK5, ASPH, DNAJC10, RUFY3, DDIT3, ALCAM, GOLT1B, GCAT, ACP6, ANKRD28, TNFRSF10B, RAP1GAP, QPCT,
CTSE, TMEM243, ARG1, TNNT1, LTBP3, RIPK2, CA12, CYFIP2, VNN1, SQSTM1, LPP, AKR1C3, PNKP, TTC3, MMP7, TBC1D8B, AHNAK, ARMCX6, ANXA10, EIF2AK3, VCAN, ERCC1, AKR1B10, SMOX, LY96,
TAF1D, TAOK3, SLC2A10, SERPINB7, PKP1, EDEM1, CLCA2, ARMCX3, MET, TSPAN13, TYRP1, F5, TFF1, MAGED1, RNF128, MUC5AC, AGT, CCL20, SCYL3, NNMT, UGT2B28, CPA3, ALG13, ADAM28, PTGS2,
NTRK2, S100A2, MSMO1, CA2, RGS13, TSPO, VTCN1, APOA1, TRIOBP, FLNB, FABP7, WIPI1, SERPINB5, PLTP, LOX, FXYD5, ITGA3, DCT, PLAU, S100A8, KRT14, MT1F, NOTCH2NLA, VAT1, SCG5,
TMEM123, CTNNB1, CSRP2, DNAJA3, GSTP1, RUNX1, KDELR3, RGCC, KRT15, PDGFC, ALDOC, TMEM45A, SYT17, SEC61G, DHCR7, SLC7A1, BHLHE41, RABAC1, MT1X, CHI3L1, ACSBG1, TCN1, RABGGTB, BEX1, NQO1,
F2RL1, CSTA, LMO2, KRT17, SRPX, COG2, TRIB3, DUSP4, ENO2, S100A14, PTX3, TCEA1, TNC, SEC31A, ARFGAP3, PDGFA, SPAG4, ZNF83, NDRG1, KRT10, FBXO11, CACNA1A, DDIT4, GOLPH3L, PI3,
PYGB, C3, CLTB, DPM3, FKBP10, SGCB, IDH1, SPRR1A, PTPRM, EPS8, SLC39A14, HMGCS1, TNFAIP6, OFD1, SLC1A1, FHL1, THBS2, CYP27B1, SLC67A1, DYRK4, HMG20B, FADS2, CXCL8, XBP1, MT1H,
TGDS, SPINK2, VEGFA, BCL6, TCF7, NMB, NUPR1, CXADR, KRT6B, RADX, INHBA, SCD, FAM114A1, PKIG, YIF1A, KCNJ16, GBE1

Down-regulated or lower (247):
HSPA8, PEG3, SLA, C3AR1, NEFM, MPDZ, FGL2, ARPP19, MNDA, CXCL11, THBS1, GPRC5A, DOK2, IFI27, DUSP2, PGAM1, DMD, HLA-DQA1, NKG7, RCAN2, PTCH1, NNAT, RTN1, RGL1, FPR3,
HSPB8, PBX1, OSR2, RARRES2, CYTIP, MYBL1, CAPN2, AMOTL2, CHST1, KRT18, ANPEP, SEMA4C, CLIC5, FZD2, HSPA6, JPT1, TMEM176B, YWHAQ, FCGR2B, TRIB2, LRRN3, GZMB, AUTS2, CAP2, NR4A2,
AOAH, FXYD6, PRKACB, FNBP1, IL2RB, HMGB3, DPYD, EPB41L3, ARRB1, OLR1, PEG10, CCL13, LITAF, IDH2, KPNA2, CCL5, CYP1B1, ISOC1, NFATC3, CDC42EP4, RFTN1, CIAPIN1, MX1, FBP1, BRD3,
HSPA12A, LCP1, CCNB1, CAPNS1, LPCAT1, OXA1L, ANP32A, PSMC2, DSTN, FCGR2C, MS4A12, NR2F2, OLFM1, OASL, KCTD12, SMAD6, RGS4, DMXL2, ACAA2, BIN1, ATP5MF, HSPH1, PCK1, MAN1C1, GREM2,
AHCYL2, PPP2R5E, SUCLA2, BPIFA1, DNASE1L3, AOPEP, HCK, SFRP4, CDA, CA4, MYCN, MS4A6A, DNAJA1, TNFRSF1B, TXNDC9, GZMA, FABP1, CCL4, AASDHPPT, SMAD7, NR4A3, RNF167, EFHD1, IFIT1, TSPAN8,
DNAJB6, TEK, SRPK2, PLK2, EPB41L4B, CTSW, TYMP, CCR2, PTPRO, IFI44L, MMD, FBXO21, IDO1, HLA-DPA1, TARP, ABL1, ABCA8, FLNA, GNLY, CEACAM6, PRKAR2B, LIMCH1, BMPR1A, PTPRC, MCOLN1,
KLRB1, MYH11, CNTNAP2, CALD1, HSD11B2, PALMD, RRM2, DUSP1, GLCE, OTULINL, RAMP1, IL7R, LYN, PAPSS2, ALOX5AP, GCG, IER5, NACC2, TRIM36, ISG15, NELL2, MYL9, SIX2, OAS2, LUM,
MEIS1, ACOT7, PLA2G2A, MEIS2, MOXD1, NID1, TDO2, CLU, FIS1, CCR5, CANT1, MAB21L2, SIGLEC1, CST7, LDB2, ACP5, CUX1, SGPP1, ZG16, ATP6V0D1, TENM3, CXCL13, NCF4, LY6E, WSB2,
TMEM176A, IGFBP2, CASD1, NR4A1, TOX3, CLDN3, PRF1, ADH1B, ANK2, UGP2, SAMSN1, GATA6, CPM, ST6GALNAC5, MMP12, RCBTB2, ACTC1, PTP4A1, FGFR4, NEFH, DEFB1, ODC1, GREB1, CKB, CALCA,
TUBB2A, GPR183, GINS2, NGRN, BASP1, HSPA2, GPR37, PLBD1, GNAQ, INA, C1QA, DCN, SH3GLB2, THAP11, TRANK1, ACTG2, CORO1A, PTGES3, ZBTB16, TCF21, GSE1, PBX3

Gene set: Rhodomyrtoxin
